Tolcapone_LS 180
Homo sapiens, Harmonizome dataset Tahoe Therapeutics Tahoe 100M Perturbation Atlas

Tolcapone perturbation in LS 180 cell line (Tahoe Therapeutics)

Set type: drug perturbation
Association: gene-drug perturbation associations by differential expression of gene following drug perturbation
Measurement: gene expression by RNA-seq

Increased expression (100):
FAT1 MUC17 LMO7 KRT18 MYO1E SPTBN1 PSD3 DSPP MED13 GRIN2B NFAT5 EPS8 FOXO1 SOX9 CD55 MYO5B LAMA4 PDLIM5 PPP3CA ITGA6 GAREM1 ATP2B1 RNF145 LGR4 MYH9
PELI1 SLC2A1 AKAP13 EXT1 TCF7L2 SMAD2 PPP2R2A MPRIP MACF1 ALCAM RPL19 MED13L NAB1 SVIL ACTN4 BAIAP2L1 TBC1D8 CTBP2 HSP90AB1 LRCH1 PSME4 RCOR1 TPM3 LPP CEMIP
B4GALNT3 PTBP3 MCL1 WAC MUC13 UBE2H YWHAZ CNOT1 TEAD1 DIP2B RNF217 KMT2E LOC102724023 LURAP1L CTNND1 MSI2 ARHGAP26 CSNK1A1 FHIP1A PLEC ITGA2 ANKRD17 TFG SERINC5 CD46
MICAL2 PTPRK USP6NL SLK RREB1 ERRFI1 PITPNC1 DYRK1A STT3B COPA USP9X RAB3GAP1 SPTAN1 ZSWIM6 LRRC1 GULP1 ADAM19 PUM2 TRIO TXNIP KRT8 SFPQ ABHD2 SAMD5 CLCN3

Decreased expression (100):
- GAPDH (glyceraldehyde-3-phosphate dehydrogenase)
- RPS6 (ribosomal protein S6)
- TPT1 (tumor protein, translationally-controlled 1)
- RPL35A (ribosomal protein L35a)
- PTMA (prothymosin alpha)
- TMSB10 (thymosin beta 10)
- RPLP1 (ribosomal protein lateral stalk subunit P1)
- RPS8 (ribosomal protein S8)
- FTL (ferritin light chain)
- RPL34 (ribosomal protein L34)
- RPLP2 (ribosomal protein lateral stalk subunit P2)
- RPS29 (ribosomal protein S29)
- RPL37A (ribosomal protein L37a)
- RPS19 (ribosomal protein S19)
- RPS13 (ribosomal protein S13)
- RPL12 (ribosomal protein L12)
- RPS27A (ribosomal protein S27a)
- RPS23 (ribosomal protein S23)
- MT2A (metallothionein 2A)
- RPS24 (ribosomal protein S24)
- RPL36 (ribosomal protein L36)
- ACTG1 (actin gamma 1)
- RPL23 (ribosomal protein L23)
- RPL9 (ribosomal protein L9)
- RPL31 (ribosomal protein L31)
- RPL38 (ribosomal protein L38)
- RPL7A (ribosomal protein L7a)
- RPS25 (ribosomal protein S25)
- EIF1 (eukaryotic translation initiation factor 1)
- RPL13A (ribosomal protein L13a)
- RPS3 (ribosomal protein S3)
- TNS4 (tensin 4)
- PKM (pyruvate kinase M1/2)
- RPS11 (ribosomal protein S11)
- AGR2 (anterior gradient 2, protein disulphide isomerase family member)
- RPL26 (ribosomal protein L26)
- S100A10 (S100 calcium binding protein A10)
- RPL5 (ribosomal protein L5)
- PABPC1 (poly(A) binding protein cytoplasmic 1)
- MUC6 (mucin 6, oligomeric mucus/gel-forming (gene/pseudogene))
- RPL32 (ribosomal protein L32)
- RPS21 (ribosomal protein S21)
- RPL28 (ribosomal protein L28)
- RPL11 (ribosomal protein L11)
- VDAC1 (voltage dependent anion channel 1)
- GPRC5A (G protein-coupled receptor class C group 5 member A)
- RPS20 (ribosomal protein S20)
- RPL8 (ribosomal protein L8)
- IER3 (immediate early response 3)
- RPL37 (ribosomal protein L37)
- HMGB1 (high mobility group box 1)
- HSP90AA1 (heat shock protein 90 alpha family class A member 1)
- RPS27 (ribosomal protein S27)
- HSPD1 (heat shock protein family D (Hsp60) member 1)
- ANXA2 (annexin A2)
- RPL36A (ribosomal protein L36a)
- RPS14 (ribosomal protein S14)
- EGR1 (early growth response 1)
- RPS16 (ribosomal protein S16)
- TPM4 (tropomyosin 4)
- KPNB1 (karyopherin subunit beta 1)
- RPLP0 (ribosomal protein lateral stalk subunit P0)
- PNISR (PNN interacting serine and arginine rich protein)
- GOLGA4 (golgin A4)
- RPS15 (ribosomal protein S15)
- RPL27A (ribosomal protein L27a)
- SLC25A3 (solute carrier family 25 member 3)
- S100P (S100 calcium binding protein P)
- UQCRB (ubiquinol-cytochrome c reductase binding protein)
- RPL17-C18orf32 (RPL17-C18orf32 readthrough)
- HSP90B1 (heat shock protein 90 beta family member 1)
- HNRNPH1 (heterogeneous nuclear ribonucleoprotein H1)
- RPL15 (ribosomal protein L15)
- ATP5F1B (ATP synthase F1 subunit beta)
- YWHAB (tyrosine 3-monooxygenase/tryptophan 5-monooxygenase activation protein beta)
- RPS17 (ribosomal protein S17)
- RPL30 (ribosomal protein L30)
- RPL27 (ribosomal protein L27)
- RAN (RAN, member RAS oncogene family)
- PSMA7 (proteasome 20S subunit alpha 7)
- S100A6 (S100 calcium binding protein A6)
- KTN1 (kinectin 1)
- DEK (DEK proto-oncogene)
- S100A9 (S100 calcium binding protein A9)
- MUC5AC (mucin 5AC, oligomeric mucus/gel-forming)
- GNAS (GNAS complex locus)
- RPS10 (ribosomal protein S10)
- H2AZ1 (H2A.Z variant histone 1)
- MT1X (metallothionein 1X)
- GSTP1 (glutathione S-transferase pi 1)
- RNF43 (ring finger protein 43)
- SELENOK (selenoprotein K)
- GPHN (gephyrin)
- EIF5B (eukaryotic translation initiation factor 5B)
- VIM (vimentin)
- SLC25A5 (solute carrier family 25 member 5)
- SCD (stearoyl-CoA desaturase)
- COX5A (cytochrome c oxidase subunit 5A)
- TBCA (tubulin folding cofactor A)
- GCC2 (GRIP and coiled-coil domain containing 2)
